# Taf1 Ae Driven Leukemogenesis GSE100446 3

Organism: Homo sapiens
Source: Enrichr library RNAseq Automatic GEO Signatures Human
Set type: genes differentially expressed between conditions of a GEO RNA-seq study

Up-regulated or higher (250):
AC006978.6, ACP3, ACTN1, AFF2, AGO1, AGTRAP, AIF1, ALAS1, ALDH3B1, ALOX15, ALOX5AP, ANGPTL6, ANKRD44, ANPEP, AP5B1, APOBR, ARHGAP24, ARHGAP30, ARHGAP4, ARL11, ASAP1, ATG7, ATP8B4, AZU1, BLACE,
BPI, C16orf54, C19orf38, C1orf162, C3AR1, CALR, CAPG, CD24, CD244, CD33, CD4, CD63, CD68, CD74, CD82, CD84, CEACAM6, CEBPD, CEBPE, CERKL, CITED2, CITED4, CLC, CLEC5A, CLECL1,
CNIH4, CNPY3, COL23A1, COL9A2, CORO1A, CORO2A, CR1, CRELD2, CSF1R, CSF2RB, CSF3R, CSTA, CTB-133G6.1, CTD-2207O23.3, CTSD, CTSG, CTSS, CTSZ, CUX2, CXCR2, CYBA, CYFIP2, CYP51A1, DAPP1, DENND1A,
DGKG, DHRS9, DNAJC5, DYSF, EAF2, ENTPD1, ENTPD7, ERP29, FBN1, FCER1G, FCGR1A, FERMT3, FES, FGD4, FGR, FLNA, FLOT2, FRY, FUT4, FYB1, G6PD, GAL, GAPT, GCA, GLRX,
GMIP, GNA15, GPR141, GPR160, GSN, HCK, HCST, HDAC4, HIP1, HSPA5, IFT57, IGFBP7, IL10RA, IL6R, ITGA4, JDP2, KBTBD11, KCNE3, KDM1B, LAPTM5, LCP1, LGALS12, LGALS9, LILRA1, LILRA2,
LIN7A, LOXL3, LPCAT2, LRG1, LRPAP1, LRRC25, LRRK2, LST1, LY75-CD302, LYST, LYZ, MCTP1, MCU, MFSD1, MGAM, MGAT4A, MPO, MYDGF, MYO1F, NACC2, NCF2, NECTIN1, NFAM1, NFE2, NINJ2,
NLRC4, NLRP3, NSUN5, OLIG1, ORAI2, OSCAR, P2RY2, PADI2, PDIA6, PIK3CD, PIK3R5, PLAC8, PLB1, PLD4, PLEK, PPIB, PRDX5, PRG2, PRSS57, PRTN3, PSD4, PSTPIP2, PTAFR, PTK2B, PTPN22,
PTPN6, PTPRC, PXK, RAB31, RAC2, RASAL3, RASGRP2, RASSF2, RASSF4, RASSF5, RELB, RETN, RGS14, RGS18, RGS19, RHOU, RNASE2, RP11-872D17.8, RRAGD, S100A11, S100A8, S100A9, S100P, SASH3, SDF2L1,
SELPLG, SEMA4A, SERPINB1, SH3BGRL3, SH3KBP1, SH3TC1, SIPA1, SIRPB1, SLA, SLC16A14, SLC22A4, SLC28A3, SLC2A5, SLC36A1, SLC43A3, SLC8B1, SLCO4C1, SMAD7, SNTB1, SNX20, SPI1, SPNS3, SRGN, STEAP3, STXBP5,
SUCO, SYTL1, TASL, TENT5A, TESC, THEMIS2, TIPE2, TKT, TLE4, TM6SF1, TMEM273, TNFAIP3, TNFAIP8, TTN, TYROBP, UBE2W, UNC13D, UNC93B1, VAMP8, VAV1, VSIR, WNT5B, ZEB2, ZNF438, ZNRF2

Down-regulated or lower (250):
ABCA3, ABHD4, AC005943.2, AC255361.1, ACE, ACVR1B, ADAM22, ADAM28, ADAMTS19, ADCY6, ADRA2A, AFAP1L1, ALDH5A1, AMOT, ANKRD20A1, ANTXR1, ARHGEF3, ARID5B, ASPH, ATP7B, ATP8B2, B3GALNT1, BAALC, BCAR1, BDH2,
BIN1, BIVM, BMX, BNIP3L, BTN2A2, C21orf58, CARMIL2, CASTOR2, CAVIN1, CCDC50, CCM2, CCNJL, CD109, CD200, CD226, CDR2L, CECR2, CEP97, CHST3, CHSY3, CMPK2, CNST, CRACD, CRISPLD1, CRPPA,
CSNK1E, CTTNBP2NL, DAPK1, DCAF16, DCHS1, DDAH2, DDX12P, DGKQ, DIP2C, DIPK1B, DLG3, DLG5, DLL3, DMWD, DNAJB5, DOK4, DTX4, EEIG1, EGFL7, ELAPOR2, ELOVL4, ENAH, EPB41L5, ERG, ESAM,
FAM111A, FAM117A, FAM171A2, FAM171B, FANCL, FAT4, FBXO21, FGF16, FHOD1, FOXO1, FOXO3, GAD1, GALNT12, GALNTL6, GATA2, GDPD1, GFRA3, GIMAP6, GIPC3, GOLGA2P7, GPRASP2, GRAMD1A, GTF2IP4, GUCY1A1, GUCY1B1,
GYG2, HDAC7, HEMGN, HHEX, HIP1R, HIPK2, HOXA5, IFI16, IFIT5, IKZF2, IL17D, INA, INKA1, INPP5D, IQGAP2, IQGAP3, ITGA2, ITPKA, JAK3, JCAD, KANK2, KCND2, KCTD17, KHDRBS2, KIF3C,
KLHL6, LAMB1, LCA5, LHFPL6, MAGED2, MAGED4, MAGED4B, MAGI1, MAML3, MAP1B, MAPK11, MAST4, MBNL2, MDK, MED12L, MEF2C, MERTK, MEX3B, MFGE8, MFSD6, MIDEAS, MIR1915HG, MMP28, MPL, MPZL1,
MTSS1, MYO6, NAB2, NEURL1B, NHSL2, NKX6-1, NLGN2, NMT2, OGDHL, OSBPL11, PAG1, PDLIM7, PDZD2, PGBD4P1, PHC1, PIK3C2B, PIK3IP1, PIK3R3, PITPNC1, PITPNM2, PLCB3, PLEKHG2, POU4F1, PPP1R16B, PRDM8,
PRELID2, PRKCE, PRRT3, PRXL2B, PTK7, PTMS, RAB11FIP3, RAB27B, RAB40B, RAI14, RALGAPA1, RCBTB2, RESF1, RHEX, RNF150, RP11-15H20.8, RP11-598P20.5, RP11-599J14.2, RP11-62J1.3, RTKN, RUNX1, RUNX1T1, RYBP, SALL2, SAMD8,
SCARF1, SDE2, SEMA6C, SFMBT2, SHANK1, SHANK3, SIPA1L1, SLC2A3, SLC37A3, SLC41A1, SLC44A2, SLC45A3, ST8SIA6, STAB1, STAT5A, STAT5B, STK32B, STYXL2, SUN1, SV2A, TBC1D9, THSD1, TMEM86A, TNIK, TOX,
TRBV28, TRIM24, TSPAN13, TSPAN9, TTC9, TTYH3, TUBA1A, TUBB4A, TUFT1, ULK1, VAV3, VPS36, VSIG10, VSIG2, WASF1, ZC4H2, ZCCHC14, ZCCHC18, ZFPM1, ZFTA, ZMIZ1, ZNF521, ZNF709, ZNF792, ZNF887P

Study: GSE100446
